Gene list: 6hr furosemide
Species: Rattus norvegicus
Database: Enrichr library TG GATES 2020
Set type: genes differentially expressed in rat or human cells and tissues after a compound
Resource: https://toxico.nibiohn.go.jp/english/

Genes (126):
Abcb1a, Abcc2, Abcg2, Abcg5, Abcg8, Acer2, Aldh1a1, Arhgap9, Atp8a1, Avpr1a, Bcl3, Bcl6b, Capg, Cars1, Ccdc77, Ccl6, Ccnd1, Cd5l, Cdk14, Chm, Clec4f, Crot, Cryl1, Cxcl12, Dok2,
Dram1, Eif4ebp3, Emcn, Ephb6, Fabp4, Fabp7, Fam117b, Fgfr2, Fmo2, Gatm, Gclc, Glyctk, Grem2, Gzma, Hdip1, Heatr4, Hook3, Hspa1a, Il13ra2, Il1r1, Ildr2, INF2Q, Inhbb, Irak3, Jam2,
Kdr, Klf2, Klhl2, Lhfpl2, Limch1, Lmcd1, LOC100911030, LOC102547242, LOC102557498, Lrp3, Lrrfip1, Mecom, Mid1ip1, Mst1, Mt2, Nfkbiz, Nim1k, Nnmt, Nrp1, Osbpl3, Pcp4l1, Pdk1, Pelo, Pfkfb1, Pkdcc,
Pla2g4a, Ppm1k, Ppp1r15a, Ppp1r3d, Ppp2r1b, Prkar2a, Prpf38b, Pter, Pycard, Rapgef4, Rasd2, Rgs16, Rgs4, Rhof, Ripk4, Rnf6, Rrs1, Scnn1a, Scrn1, Serpina7, Sfmbt2, Sgf29, Sgk1, Sgpl1, Slc10a2,
Slc22a8, Slc25a29, Slc2a5, Slc41a3, Slco1a4, Smim14, Snx8, Sox17, Spink1, St3gal1, Stat3, Taf15, Tceal1, Tfec, Thbd, Tmem106b, Tmem26, Tmem80, Topbp1, Trak1, Tshz1, Tuba4a, Tubb2a, Twnk, Unc5cl,
Wfdc21
